Gene list: CPC018 HT29 6H-vorinostat-10.0
Species: Homo sapiens
Database: Enrichr library LINCS L1000 Chem Pert
Set type: genes differentially expressed after treatment with a drug or compound
Resource: https://clue.io/

Up-regulated or higher (216):
DST, DNAH3, DNASE1L3, ZNF91, FERMT2, DHRS12, ASH1L, PPIG, VWA7, SLC22A1, TJP1, NOTCH1, GOLGA1, DDR1, GJB5, EIF3A, CELSR3, C10orf95, ALDH7A1, FBXL14, DPT, AKAP1, ARTN, SQOR, CPNE6,
FLAD1, COL1A1, ELK1, HADHB, GK, CCNA2, PTBP2, COPE, CALCRL, AVEN, COL18A1, BAX, AKR1C2, BAP1, CA5BP1, DNMT3L, CLDN15, BIRC2, CMPK1, CRISP1, EMG1, CAT, ALAS1, BNIP3, ISOC1,
CASQ2, HNRNPH2, SDHAF3, CLEC16A, GAB2, KIAA0753, APOC4, TRIM2, CHMP4A, EPOR, EDEM3, HMOX2, CREBL2, USP22, FOXO4, AQP4, ASGR2, ADAM20, DDX27, GHR, CTBP1, CHIT1, C1orf35, AR, IGHM,
COL6A3, MPIG6B, EEF1E1, GRK6, CCT8, PLXNA1, ZNF586, AKR1C3, KYAT3, GADD45A, ELF1, BMP10, IKBKB, TAF7L, CEP85, CAPN9, APEH, CHST1, GZMK, ARHGAP28, CEP72, FBXO24, CD3E, FGF8, AIMP1,
HAX1, FBXL6, CALM1, AKAP10, DMTN, TM9SF3, DECR2, C1QL1, DAG1, ALDH1B1, PIN1P1, ATXN2L, GNAI2, ALOX15, CCDC144A, NSG2, CACNA1F, CPNE3, PLS1, GABBR1, BRCA2, EPHA3, POGLUT2, GULP1, ATF5,
NEU2, FBL, ATP6V0E1, ZNF451, ZNF821, EDA, JAG2, HLA-E, CDC20, CD1B, HEXIM1, ZNF593, NIBAN1, APBA1, CACYBP, ARL4C, ACADL, AIRIM, DICER1, UTP25, DSG2, H2AX, CACNA1D, ANGPTL4, DLK2,
PROS1, ARIH1, REX1BD, ASIP, FAM182B, TRIM13, COPS8, ARHGAP35, ANGPTL2, TEDC2, PLXND1, ITFG1, ACTN2, GALC, CDKN2A, KIT, GALR2, C11orf71, STK10, RFPL2, C6orf120, GGA1, DDX52, LAMA3, TAF9B,
CD2BP2, GNAQ, MAP3K4, NCOA3, SLC3A2, ACTN1, RIPOR1, GABRA6, ATF4, AKAP9, CAPZB, GNAI3, CA6, ANKRA2, ETV2, PRCP, CCDC59, CTNNA1, EVA1B, ALDOB, CCNA1, RELB, APBB2, DGCR8, CA12,
IKBKE, ATAD2, AOC3, ERG, HOMER3, CPN2, GTF2H3, BBIP1, PTK2B, CRH, SLC35F6, ADH5, BFSP2, IGFBP1, APOE, ZSCAN32

Down-regulated or lower (120):
- PLA2G2E (phospholipase A2 group IIE)
- PAN2 (poly(A) specific ribonuclease subunit PAN2)
- HINT1 (histidine triad nucleotide binding protein 1)
- ABCC9 (ATP binding cassette subfamily C member 9)
- BMP5 (bone morphogenetic protein 5)
- AKAP13 (A-kinase anchoring protein 13)
- ARHGEF4 (Rho guanine nucleotide exchange factor 4)
- CDX1 (caudal type homeobox 1)
- FAM153A (family with sequence similarity 153 member A)
- EXOSC4 (exosome component 4)
- GABRR2 (gamma-aminobutyric acid type A receptor subunit rho2)
- COL5A1 (collagen type V alpha 1 chain)
- PSMD10 (proteasome 26S subunit, non-ATPase 10)
- BECN1 (beclin 1)
- CTNND1 (catenin delta 1)
- ARSJ (arylsulfatase family member J)
- KHDC4 (KH domain containing 4, pre-mRNA splicing factor)
- FAM149B1 (family with sequence similarity 149 member B1)
- AASDHPPT (aminoadipate-semialdehyde dehydrogenase-phosphopantetheinyl transferase)
- DDAH2 (DDAH family member 2, ADMA-independent)
- AK4 (adenylate kinase 4)
- IL16 (interleukin 16)
- HLA-DRB4 (major histocompatibility complex, class II, DR beta 4)
- STAT5B (signal transducer and activator of transcription 5B)
- BAHCC1 (BAH domain and coiled-coil containing 1)
- ARHGEF38 (Rho guanine nucleotide exchange factor 38)
- ADRA1A (adrenoceptor alpha 1A)
- ALX3 (ALX homeobox 3)
- CYTH1 (cytohesin 1)
- OR7C1 (olfactory receptor family 7 subfamily C member 1)
- TSPAN3 (tetraspanin 3)
- CEP57 (centrosomal protein 57)
- CYP2A7P1 (cytochrome P450 family 2 subfamily A member 7 pseudogene 1)
- GUF1 (GTP binding elongation factor GUF1)
- AGFG1 (ArfGAP with FG repeats 1)
- ASGR1 (asialoglycoprotein receptor 1)
- TCF3 (transcription factor 3)
- HIF1AN (hypoxia inducible factor 1 subunit alpha inhibitor)
- FHL1 (four and a half LIM domains 1)
- RECK (reversion inducing cysteine rich protein with kazal motifs)
- EPHA4 (EPH receptor A4)
- ACTR5 (actin related protein 5)
- TUBB6 (tubulin beta 6 class V)
- CDV3 (CDV3 homolog)
- MST1R (macrophage stimulating 1 receptor)
- ARID4B (AT-rich interaction domain 4B)
- COL4A6 (collagen type IV alpha 6 chain)
- NOS3 (nitric oxide synthase 3)
- ECD (ecdysoneless cell cycle regulator)
- PGRMC1 (progesterone receptor membrane component 1)
- LILRB3 (leukocyte immunoglobulin like receptor B3)
- CD6 (CD6 molecule)
- METRN (meteorin, glial cell differentiation regulator)
- FAM13A (family with sequence similarity 13 member A)
- CEP43 (centrosomal protein 43)
- JMJD6 (jumonji domain containing 6, arginine demethylase and lysine hydroxylase)
- IFNA2 (interferon alpha 2)
- HAVCR1 (hepatitis A virus cellular receptor 1)
- NUSAP1 (nucleolar and spindle associated protein 1)
- GPR137 (G protein-coupled receptor 137)
- CBX3 (chromobox 3)
- TCERG1 (transcription elongation regulator 1)
- FBXO28 (F-box protein 28)
- DAXX (death domain associated protein)
- NALF1 (NALCN channel auxiliary factor 1)
- HSD17B11 (hydroxysteroid 17-beta dehydrogenase 11)
- CISD1 (CDGSH iron sulfur domain 1)
- CD244 (CD244 molecule)
- PPM1H (protein phosphatase, Mg2+/Mn2+ dependent 1H)
- BMP4 (bone morphogenetic protein 4)
- EPO (erythropoietin)
- ARID5B (AT-rich interaction domain 5B)
- BMP7 (bone morphogenetic protein 7)
- FBXO42 (F-box protein 42)
- DSP (desmoplakin)
- NUS1P3 (NUS1 pseudogene 3)
- SMNDC1 (survival motor neuron domain containing 1)
- CNOT7 (CCR4-NOT transcription complex subunit 7)
- HR44
- DDX46 (DEAD-box helicase 46)
- PCM1 (pericentriolar material 1)
- GAL (galanin and GMAP prepropeptide)
- DIP2C (DIP2 acetate--CoA ligase C (putative))
- AUH (AU RNA binding methylglutaconyl-CoA hydratase)
- ZNF10 (zinc finger protein 10)
- BBIP1 (BBSome interacting protein 1)
- VPS72 (vacuolar protein sorting 72 homolog)
- KRT4 (keratin 4)
- MNAT1 (MNAT1 component of CDK activating kinase)
- TMCO1 (transmembrane and coiled-coil domains 1)
- DBP (D-box binding PAR bZIP transcription factor)
- IQSEC3 (IQ motif and Sec7 domain ArfGEF 3)
- PRDM13 (PR/SET domain 13)
- CHN2 (chimerin 2)
- DOCK6 (dedicator of cytokinesis 6)
- DTNA (dystrobrevin alpha)
- CDK5RAP3 (CDK5 regulatory subunit associated protein 3)
- RFX5 (regulatory factor X5)
- HFE (homeostatic iron regulator)
- FERMT2 (FERM domain containing kindlin 2)
- NRP2 (neuropilin 2)
- TMEM161A (transmembrane protein 161A)
- SH3BP5 (SH3 domain binding protein 5)
- FGFR2 (fibroblast growth factor receptor 2)
- MTCL1 (microtubule crosslinking factor 1)
- GRIN1 (glutamate ionotropic receptor NMDA type subunit 1)
- COL6A1 (collagen type VI alpha 1 chain)
- AKR1C1 (aldo-keto reductase family 1 member C1)
- AKR7A3 (aldo-keto reductase family 7 member A3)
- PRR15L (proline rich 15 like)
- YRDC (yrdC N6-threonylcarbamoyltransferase domain containing)
- NRIP3 (nuclear receptor interacting protein 3)
- SLC25A46 (solute carrier family 25 member 46)
- NIPSNAP1 (nipsnap homolog 1)
- CBS (cystathionine beta-synthase)
- CROCC (ciliary rootlet coiled-coil, rootletin)
- CMKLR1 (chemerin chemokine-like receptor 1)
- EXOSC2 (exosome component 2)
- DMAC2L (distal membrane arm assembly component 2 like)
- FOXF1 (forkhead box F1)
